# Pml KO mouse GSE39220 sample 537

Organism: Mus musculus
Source: Enrichr library Gene Perturbations from GEO
Set type: genes differentially expressed after knockdown, knockout, mutation or overexpression of the named gene
Resource: http://www.ncbi.nlm.nih.gov/geo/

Up-regulated or higher (229):
Gldc, Dnajc12, Anxa11os, Lrig1, Chac1, Pde4b, Cd9, Ptpn3, Ribc1, Cish, Flcn, Crip2, Obp2a, Zan, Sprr1b, Tubb4b, Serpina4-ps1, 4933424N20Rik, Hhex, Resf1, Cylc2, Alas1, H2ax, Plcl2, Ugdh,
Phf23, Khdrbs2, Tax1bp3, Klk1b8, 1700063D05Rik, Gdpd3, Ephb4, Foxa3, Capstert, Mical2, 1700099I09Rik, Dnase2a, Ccn2, Gnpda1, AV099323, Sgk2, Lpl, Vmn2r42, Mucl1, Nipal4, 4933406L23Rik, Slc41a2, Cep250, Tex30, Ap3s1,
4930412F09Rik, H2az1, Klk1b24, Gm12606, Zpr1, Cln6, Ptpre, Tpbpb, Tnfrsf8, Saa3, Atf5, Haus3, Il17ra, 4930488L21Rik, Aoc1l2, Rtn1, Hax1, Pcp4, Spef1, Kynu, LOC552874, 1700088E04Rik, Fst, AI413759, Akap6,
2310040G07Rik, Ehbp1, Lilrb4a, Clec7a, Pira11, Pcgf1, Tuft1, Asb13, Rcor2, Ifi27l2a, Lsm10, Tcp11x2, Ncf2, Elovl3, Gpr108, Hras, Mog, 3830403N18Rik, Mpp4, 4933430I17Rik, Zfp30, Kpna7, 4932414N04Rik, 1700017L05Rik, Aars1,
Cox7a1, Jpt2, Tedc2, 4933427D06Rik, Glt28d2, Dhdh, Gadd45g, Dok3, Csad, Plekhf1, Tango6, Gas2l1, Or1e36-ps1, 9230116N13Rik, Zfpm1, Tsks, 6030422H21Rik, 2900046D03Rik, Cage1, Mns1, Pla2g4f, 1700052I22Rik, Tekt1, Rsph1, Vmp1,
Klk1b11, Fndc4, Nupr1, Cnpy4, Errfi1, Zbed4, Cbs, Ankrd68, Tlr1, Gtf2ird1, Vmn1r62, Tubb2a, Tuba1c, Igsf23, Slc30a10, Gm19461, S100a9, 4933427E13Rik, Cyp2j9, Tm4sf4, 6030407O03Rik, 4930556N13Rik, Stfa2l1, Pals2, Tfe3,
Pde9a, Zfp667, Wsb1, Amd1, Tmem51, Cfap299, Ubxn1, Trip4, Tspyl2, Zbtb38, Rfc3, A230106O10Rik, Yod1, Erbb4, Nabp1, Icam1, Rdh9, Prmt1, Sstr2, Dnai1, Rpia, Mbd1, Lrp3, Cd300lg, Bbs7,
GM19651, BC023105, Pcbp4, Vegfb, Zfp568, Pfkfb3, Erdr1x, Hexim1, Fgf18, Carmil3, Ccne1, Ccdc121, Dus1l, Ccdc7b, 2810025M15Rik, Sipa1l2, Rpl3l, Gck, Tuba1b, Fpr2, Cyp2u1, Magix, Pfdn5, Ppp1r10, Grem2,
Dand5, BC048562, Zcchc2, Tubb5, Foxq1, Slc39a8, Dtx4, Cdh1, G6pc1, Pfn2, Itgb1bp1, Rtn4rl1, Inhbc, Sars1, Cks1b, Fen1, Wasf1, Trdn, Clmb, Plk3, Wdr6, E330037M01Rik, 1700020N15Rik, Fcor, Dact1,
LOC100503676, Fam221b, 1700021N20Rik, 3200001G23Rik

Down-regulated or lower (368):
Gcc1, Gbp7, Cd38, Ppp1r1b, Isoc2b, Gpx7, Abhd6, Hnmt, Sult1c2, Fhit, Pdp2, BB070754, Apob, Setd4, AU022434, Hhipl1, Tsc22d1, Cabcoco1, Acot3, G0s2, C86942, Rep15, Smchd1, Acot4, 4932439E07Rik,
Mcm4, Ift70b, Sp4, Hexb, Pcif1, Eda2r, Scgb3a1, Gm19966, Slc50a1, Ddias, Map2k3, Rec114, Cry1, H3c15, 1110059E24Rik, Nudcd2, Lrrc8b, Lonrf1, Bbs10, Abcc9, C920006O11Rik, Trmt10a, Zbtb20, Gm15527, B230114P17Rik,
9030622O22Rik, Bach1, Nsmaf, Smim8, Pfkfb1, Ces1d, AU015603, Etfrf1, 4633401B06Rik, Plin2, Mgmt, H2-Q4, Degs1l, Gm16551, Cyp4a10, Exoc4, Hsp90aa1, Cpox, Ppara, Pxmp2, Guf1, Prlr, B230214N19Rik, 2010003K11Rik, Zfp958,
Iglc3, 2310066F23Rik, BB045044, Cenpc1, Otud1, Nat8, Cdkn1c, Arb2a, 9830107B12RIK, P2ry1, Sspn, Serpina3m, Cyp2c39, Zmym6, Creld2, Dclre1b, Mettl15, LOC67527, Gar1, Zfp932, Wdr89, Rhobtb1, BC021614, Cipc, Cfap36,
Ces2b, Aptx, Dclre1a, Nat8f5, Trim41, Pxmp4, Faim, Chrna2, Acot1, Ift172, Tnfaip8l1, Slc16a5, Lmod2, Serpinb9, Cd36, Plk2, Rbm48, Hspa4l, Pde2a, Pla2g15, Arrdc3, Maf, Cenpm, Pde8b, Ripk4,
Rtn4ip1, Ctcflos, Cped1, Gda, Slc22a5, Lin7a, Inhbe, A030007N12Rik, Aldoc, Fv1, Gadd45a, Atxn1, Pml, Zfp53, Trp53inp1, Ccl9, Nr0b2, 4833411C07Rik, Atg10, Acer2, Sbk1, D130043K22Rik, Paqr3, Aatk, Fgf1,
Krt6b, Wwtr1, E030016H06Rik, Kcnj8, Nrep, Abcb1a, Cyp8b1, 5430416G10Rik, Vnn1, Gm11266, Sult1e1, D7Wsu130e, Arrb1, Cetn2, Rcn2, Jun, Etv3, AI195470, Por, Tsr1, 2310001H17Rik, Mterf2, AI314760, Ttc23, Epb41,
Acot2, Gpcpd1, Ccng1, Cyp26b1, Sult1b1, Nipal1, Atp10d, Dhcr7, Shld1, Plin5, Sec24a, Lrtm1, A530079E22Rik, Slc46a3, Tspan4, Samd9l, Nfkbiz, Gm2788, AI597479, Csrp3, Slc2a1, Myom1, Rab23, Stard8, Cplane1,
Wdr36, Tor1b, Ifit3, Prox1, Cdkn1a, Ces2e, Gm5617, Psma8, Cyp2a5, Lgalsl, 2900084O13Rik, Cyp4b1, Slc22a3, Setdb2, Slc43a1, Spns2, Cpap, Bcap29, Morc3, Csnk1g3, Decr2, Nop58, Otud4, BB211804, Bcl6,
2310067E19Rik, Trim7, Neat1, Colec11, Thrsp, Kit, Cyp2g1, Ccnb1ip1, Per2, Sgms1os1, Paqr9, Arhgef3, Amigo2, Ppil4, Miso1, 2410022M11Rik, Neu2, Btg2, Dnajc28, Scoc, Plce1, Jchain, Mpst, Slc16a12, Slc45a3,
Phf11a, Igkj1, 1810055G02Rik, Fbxo22, Slc16a7, Mcrip2, F8, Tsku, Cd163, Rnf186, Slc25a32, Pafah1b1, C77649, Junb, Cers6, Slc10a2, Dock1, Gstt3, Hic2, Palmd, Mrc1, Dglucy, D16Ertd472e, Gng10, Caap1,
Ppwd1, Tspan7, Gabpa, Blnk, Rhox5, Gypc, Nr1i3, Snhg14, Eif4e3, Tor1a, Gna14, Prodh, Alkbh3, Zbed5-ps, Asah2, Nqo1, Hes1, Pou2af2, AW107722, Lepr, Pim1, Bace2, Lonrf3, Dll1, Tor4a,
Epha2, Oga, Mpv17l, Itgb4, Rbm26, Papss2, AU023617, Hpgd, Mt1, Txnip, Txndc16, Tcim, Plscr2, Pctp, Tspyl4, Stap1, F3, Fgf21, Ddo, Rorc, Pdk4, Cep120, Tbc1d19, Fgl1, Esrrg,
Nmrk1, Cd209b, Ranbp2, Eeig1, Dgkh, Pla2g6, Fmo4, Osbpl5, D430033H22Rik, Tmem204, Notch1, Bhmt, Siral2, Parp16, 2810416G20Rik, Rad1, Zbp1, Rbak, Pank3, B930098A02Rik, Cyp2b10, Lgals4, Ildr2, 2900064B18Rik, Fam47e,
Elac1, Zfp266, Pde6c, Zbtb44, Med31, Efna1, Cyp4a31, Timp3, Rusc2, Gabrr1, Naaladl2, Zbtb16, Fmo2, Gdf15, Banp, C730036E19Rik, Igtp, Micu2

Study: GSE39220
